AKTIP
Homo sapiens, CM4AI KOLF21J CRISPRi Gene Perturbation Atlas, Harmonizome

Up-regulated genes (201):
ACKR2, ADAM12, ADAP1, ADAT3, ADGRA1, ADGRE3, AGBL1, ALKAL1, AQP8, ARGFX, ARHGDIB, BCO1, BLK, BSPH1, BTBD16, BTBD19, C13orf46, C1QTNF9B, CALCA, CCDC178, CCNA1, CDC26, CELF3, CFAP119, CHCT1,
CLDN9, CLEC4G, CLNK, CLPSL1, CMTM5, CRYBB2, CSF1R, CXCR2, CYP26A1, DCAF4L1, DDAH1, DENND2A, DEPDC7, DKK1, DNAH12, DRC10, DRD2, DUSP8, ECM1, EDN3, EFCAB9, EIF1AD, EVPLL, F11, F2RL2,
FCMR, FCRLB, FGD5, FGR, GARIN6, GATA2, GCOM1, GDA, GDF6, GJB3, GNG13, GOLGA8K, GOLGB1, GPRC5B, GPRC5D, GULP1, H3-7, HNF4A, HRH4, HUS1B, IL12RB1, INCENP, IQCJ, KCNJ10, KCNRG,
KHDC3L, KLHL1, KLHL35, LAMP5, LCNL1, LGALS2, LIMS3, LIPK, LRRC74B, LTB4R2, LTF, LY6G6D, MAP2, MBLAC1, MBOAT2, MBOAT4, MDGA1, MFAP3L, MRO, MS4A5, MSI1, MUC16, MXRA7, MYO1A, NACA2,
NDUFB10, NFE2, NFILZ, NMNAT1, NPB, NPIPA8, NPPA, NRAP, NT5C1A, NUP88, OAZ3, ODAD1, OPTC, OR1C1, OR2A5, OR2AJ1, OR2J2, OR2L5, OTP, OTX2, P2RY8, PARP10, PBOV1, PCDHA13, PDE4A,
PGAM4, PHETA2, PIH1D2, PKD1L1, PLB1, PLCD4, PLCZ1, PLGLB1, PLLP, PODNL1, POLR1H, POTEI, PRRX1, PTGDR, PTGER3, PTGER4, PTGFR, PTPRB, PTPRH, QTRT1, RASAL3, RBM17, RGS11, RGS8, RNF6,
RPS6KC1, RRH, SAMD10, SCGN, SEMA3B, SERPINB4, SERTM1, SERTM2, SEZ6L, SFN, SFRP5, SHBG, SHISA7, SHROOM1, SLC13A5, SLC22A13, SLC22A14, SLC23A3, SLC26A3, SLC28A2, SLC39A4, SLC71A2, SMIM22, SNTN, SPATA22,
SPATA31H1, SPINK13, SSTR1, ST18, SYT15, TAS2R19, TAS2R46, TBPL2, TBX4, TCAP, TDO2, TEX101, TEX36, THSD1, TOMM20L, TRIM25, TRPM1, TSPAN19, TSPAN9, TSPO2, VSX1, YJEFN3, ZACN, ZAP70, ZFP3,
ZNF534
